Organism: Homo sapiens
Source: Enrichr library LINCS L1000 Chem Pert
Set type: genes differentially expressed after treatment with a drug or compound
Resource: https://clue.io/

Up-regulated or higher (16):
- ADH5 (alcohol dehydrogenase 5 (class III), chi polypeptide)
- AKT1 (AKT serine/threonine kinase 1)
- ASPN (asporin)
- ASRGL1 (asparaginase and isoaspartyl peptidase 1)
- AVP (arginine vasopressin)
- CDKN2D (cyclin dependent kinase inhibitor 2D)
- CEP76 (centrosomal protein 76)
- CORIN (corin, serine peptidase)
- CROCC (ciliary rootlet coiled-coil, rootletin)
- DPT (dermatopontin)
- GBE1 (1,4-alpha-glucan branching enzyme 1)
- INF2 (inverted formin 2)
- ING1 (inhibitor of growth family member 1)
- KRT12 (keratin 12)
- PDE4DIP (phosphodiesterase 4D interacting protein)
- VAV3 (vav guanine nucleotide exchange factor 3)

Down-regulated or lower (11):
BTN2A2, ERC2-IT1, AMDHD2, HTR3A, CAPNS1, ATF1, HMBS, NR1H2, PSMG1, IMPDH1, HNRNPH3

Set: CPC002 PC3 24H-quercetin-10.0
